# Loperamide (hydrochloride)_HS-578T

Organism: Homo sapiens
Source: Harmonizome dataset Tahoe Therapeutics Tahoe 100M Perturbation Atlas
Set type: drug perturbation
Association: gene-drug perturbation associations by differential expression of gene following drug perturbation
Measurement: gene expression by RNA-seq

Loperamide (hydrochloride) perturbation in HS-578T cell line (Tahoe Therapeutics)

Increased expression (100):
- MT2A (metallothionein 2A)
- HSP90B1 (heat shock protein 90 beta family member 1)
- HSP90AB1 (heat shock protein 90 alpha family class B member 1)
- NPM1 (nucleophosmin 1)
- TRIO (trio Rho guanine nucleotide exchange factor)
- RPS6 (ribosomal protein S6)
- PTMA (prothymosin alpha)
- HILPDA (hypoxia inducible lipid droplet associated)
- VEGFA (vascular endothelial growth factor A)
- SPAG9 (sperm associated antigen 9)
- FTL (ferritin light chain)
- SQLE (squalene epoxidase)
- ARRDC3 (arrestin domain containing 3)
- RPS2 (ribosomal protein S2)
- B2M (beta-2-microglobulin)
- ATP13A3 (ATPase 13A3)
- GOLGA4 (golgin A4)
- ZNF292 (zinc finger protein 292)
- P4HA1 (prolyl 4-hydroxylase subunit alpha 1)
- CADM1 (cell adhesion molecule 1)
- RLF (RLF zinc finger)
- ERO1A (endoplasmic reticulum oxidoreductase 1 alpha)
- BNIP3L (BCL2 interacting protein 3 like)
- KMT2E (lysine methyltransferase 2E (inactive))
- RNF145 (ring finger protein 145)
- RPS8 (ribosomal protein S8)
- MT1X (metallothionein 1X)
- TOP2A (DNA topoisomerase II alpha)
- DSTN (destrin, actin depolymerizing factor)
- FXR1 (FMR1 autosomal homolog 1)
- EIF1 (eukaryotic translation initiation factor 1)
- RPL7 (ribosomal protein L7)
- UGCG (UDP-glucose ceramide glucosyltransferase)
- SPARC (secreted protein acidic and cysteine rich)
- QKI (QKI, KH domain containing RNA binding)
- MRTFA (myocardin related transcription factor A)
- RPL37A (ribosomal protein L37a)
- TNIP1 (TNFAIP3 interacting protein 1)
- UBR5 (ubiquitin protein ligase E3 component n-recognin 5)
- YWHAQ (tyrosine 3-monooxygenase/tryptophan 5-monooxygenase activation protein theta)
- WSB1 (WD repeat and SOCS box containing 1)
- YWHAZ (tyrosine 3-monooxygenase/tryptophan 5-monooxygenase activation protein zeta)
- ERRFI1 (ERBB receptor feedback inhibitor 1)
- TMF1 (TATA element modulatory factor 1)
- RBPJ (recombination signal binding protein for immunoglobulin kappa J region)
- ESYT2 (extended synaptotagmin 2)
- PDIA6 (protein disulfide isomerase family A member 6)
- USP3 (ubiquitin specific peptidase 3)
- IGFBP7 (insulin like growth factor binding protein 7)
- BNIP3 (BCL2 interacting protein 3)
- TSC22D2 (TSC22 domain family member 2)
- RPL23 (ribosomal protein L23)
- UBA6 (ubiquitin like modifier activating enzyme 6)
- HNRNPDL (heterogeneous nuclear ribonucleoprotein D like)
- RPS12 (ribosomal protein S12)
- SETD5 (SET domain containing 5)
- CALM2 (calmodulin 2)
- PDIA3 (protein disulfide isomerase family A member 3)
- ADM (adrenomedullin)
- HNRNPR (heterogeneous nuclear ribonucleoprotein R)
- RYBP (RING1 and YY1 binding protein)
- ADAM17 (ADAM metallopeptidase domain 17)
- RPS3 (ribosomal protein S3)
- RPS19 (ribosomal protein S19)
- XPO1 (exportin 1)
- KHDRBS3 (KH RNA binding domain containing, signal transduction associated 3)
- PPP2R2A (protein phosphatase 2 regulatory subunit Balpha)
- KTN1 (kinectin 1)
- RASA2 (RAS p21 protein activator 2)
- SRP54 (signal recognition particle 54)
- CALM1 (calmodulin 1)
- ELL2 (elongation factor for RNA polymerase II 2)
- BHLHE40 (basic helix-loop-helix family member e40)
- PSMA7 (proteasome 20S subunit alpha 7)
- CLINT1 (clathrin interactor 1)
- GPBP1 (GC-rich promoter binding protein 1)
- MSN (moesin)
- HSP90AA1 (heat shock protein 90 alpha family class A member 1)
- TFG (trafficking from ER to golgi regulator)
- RAB6A (RAB6A, member RAS oncogene family)
- MATR3 (matrin 3)
- MTDH (metadherin)
- S100A9 (S100 calcium binding protein A9)
- FNBP1L (formin binding protein 1 like)
- RYK (receptor like tyrosine kinase)
- HELZ (helicase with zinc finger)
- PTP4A2 (protein tyrosine phosphatase 4A2)
- TPX2 (TPX2 microtubule nucleation factor)
- TRA2A (transformer 2 alpha homolog)
- ACSL3 (acyl-CoA synthetase long chain family member 3)
- HNRNPU (heterogeneous nuclear ribonucleoprotein U)
- LUC7L3 (LUC7 like 3 pre-mRNA splicing factor)
- ECT2 (epithelial cell transforming 2)
- RAB8B (RAB8B, member RAS oncogene family)
- CSF1 (colony stimulating factor 1)
- PCMT1 (protein-L-isoaspartate (D-aspartate) O-methyltransferase)
- FAM162A (family with sequence similarity 162 member A)
- RIOK3 (RIO kinase 3)
- SRRM1 (serine and arginine repetitive matrix 1)
- SEPTIN7 (septin 7)

Decreased expression (100):
FN1, IGFBP3, COL1A1, COL6A3, CDH13, EXT1, PSD3, NKAIN3, HSPA5, CD44, FBN1, GAPDH, DPYD, COL5A1, AHNAK, ZBTB20, ASPH, GLIS3, DCBLD2, TRPS1, HMGA2, OSMR, NAV1, FTH1, SEMA5A,
TIMP3, GBE1, PAPPA, FNDC3B, VCL, COL1A2, LTBP1, CXCL8, PDE4D, PRELID2, TMSB10, PARP14, NALF1, TPM4, LPP, LOXL2, F3, NRP1, PDLIM5, ATXN1, SMYD3, RRBP1, PLEC, ADAM12, MAGI2,
CLIC4, CNTN5, ACTG1, EGR1, MAML2, INHBA, IL6ST, UBC, DPYSL3, COL7A1, RIGI, ST3GAL1, ZFPM2, CALD1, HDLBP, BBS9, ADAMTS6, LOX, RBMS3, FAT1, VPS13B, TGFBI, CALU, COL3A1, MICAL2,
CPQ, PTPRG, HLA-B, LOC112694756, HMCN1, PTGS2, WWTR1, IL6, PDE3A, PLOD2, COL6A2, BRIP1, FLNA, IMMP2L, PALLD, SLC38A2, FAM20C, EBF1, TENM3, LHFPL2, SLC7A2, RASAL2, FOXP1, MBNL1, NREP
